# MYC OE MOUSE GSE55272 CREEDSID GENE 1827 DOWN

Organism: Mus musculus (genes given as human orthologs)
Source: ChEA3 benchmark signatures
Content: genes that go down after a single transcription factor is knocked out, knocked down or overexpressed (GEO study)

Genes (209):
FGFR4, ANO5, CLXN, FAM216B, CFAP44, ANGPT1, SLC9A3, CFAP144P1, CHAD, TLR8, MYO1E, SAA2, GDF3, SLC30A2, CD180, APOBEC1, SNORA61, NME9, STMN1, ZRANB3, MYC, KCNJ2, DNALI1, TERC, CFAP65,
CALCA, LCE3A, BEX1, PPIL6, ADGRE1, MCOLN3, RNF128, S100A9, CDHR3, NPL, TPX2, SNORD103C, MT3, KLRC1, IFNL3, AGR3, FAT3, PTX3, DNAJA4, HYDIN, ELMOD1, GREB1, DNAI3, HEXB, LIPA,
NKG7, PKHD1, MPEG1, TNFRSF11A, MMD2, SNORD73B, TREM2, IYD, SCGB1C1, RSPH4A, PCP4L1, LAT2, MYO15B, DNAH12, HTR2B, VIL1, HPGDS, SYT10, SNORA31, CXCR2, SEL1L3, ITGAX, DRC12, DSCC1, ADGRG2,
TST, SNORA74A, ADAM8, BBOX1, AK7, PPARGC1A, CAPSL, EFCAB10, AHSP, DNAH9, SNORA73A, MC5R, CDK1, FNDC7, FERMT1, KCNMB1, CLEC7A, KLK5, CCL3, TMEM212, WNK2, LAIR1, CHL1, SNORD35B, SPAG11B,
CCR7, MMP8, SAA3P, ENO4, GZMK, SORCS2, LILRB4, GRIA1, CDH16, NRCAM, CXCL14, STAP1, SNORD15B, FAM81A, ADAM12, HNF1B, CD84, CTSK, EPCAM, ENKUR, CLDN2, CCL28, ZDBF2, SNORD49A, SAA1,
MMP12, SNORD118, LCN2, SNORD49B, ACSBG1, NT5E, IGHG3, ATP8B4, DYNLRB2, SNORA16A, KCNK1, PLET1, CRABP1, SRD5A2, DNAH6, SNORD52, SNORA44, MMRN1, GPNMB, CD8B, IL33, CALML3, SLC7A9, CCL5, PRG4,
SULT1C2, SALL1, NXF3, ELF3, SPP1, DPEP2, MMP7, KRR1, SNTN, SLC26A3, CADM1, CLEC12A, SNORD68, MYOT, GZMB, SLC44A4, LRRC74B, MS4A7, TLR1, SNORA2C, CFAP61, B4GALNT2, CHDH, CFI, IL2RB,
TIMP1, CCNA2, DNAH5, PIPOX, PPP1R1B, ATP6V0D2, RGS2, TM4SF19, CFAP54, SNORD33, CD72, AOC1, MFAP4, CLIC6, SNORA24, ADCY8, ATF3, RGS1, GJB3, NCEH1, CD83, STOML3, CELSR1, DAO, CDHR5,
GPR65, IGF2BP2, SLC37A2, CPE, SUSD4, MILR1, CST7, DCDC2, NME5
